Organism: Homo sapiens
Source: Harmonizome dataset Carcinogenome Chemical Perturbation Carcinogenicity Signatures
Set type: small molecule perturbation
Association: gene-small molecule perturbation associations by differential expression of gene following small molecule perturbation
Measurement: gene expression by L1000 assay

Increased expression (11):
- CDKN1B (cyclin dependent kinase inhibitor 1B)
- TBX2 (T-box transcription factor 2)
- TIPARP (TCDD inducible poly(ADP-ribose) polymerase)
- MAMLD1 (mastermind like domain containing 1)
- SPAG4 (sperm associated antigen 4)
- RELB (RELB proto-oncogene, NF-kB subunit)
- ALAS1 (5'-aminolevulinate synthase 1)
- GNAI1 (G protein subunit alpha i1)
- E2F2 (E2F transcription factor 2)
- GATA2 (GATA binding protein 2)
- GGT5 (gamma-glutamyltransferase 5)

Decreased expression (13):
CLPX, TLCD3A, MSMO1, C2CD5, GDF15, CD58, HMGCS1, LZTFL1, PRCP, DDX10, C1QTNF3, S100A8, PMM2

Set: CRCGN016_MCF10A.WT.HP_24H:C02
pcb126 3.33 um perturbation at 24 h in MCF10A.WT.HP (Carcinogenome)
